crizotinib_SW 1271
Homo sapiens, Harmonizome dataset Tahoe Therapeutics Tahoe 100M Perturbation Atlas

crizotinib perturbation in SW 1271 cell line (Tahoe Therapeutics)

Set type: drug perturbation
Association: gene-drug perturbation associations by differential expression of gene following drug perturbation
Measurement: gene expression by RNA-seq

Increased expression (100):
- TOP2A (DNA topoisomerase II alpha)
- DSCAM (DS cell adhesion molecule)
- HNRNPU (heterogeneous nuclear ribonucleoprotein U)
- NAMPT (nicotinamide phosphoribosyltransferase)
- ZNF292 (zinc finger protein 292)
- TXNRD1 (thioredoxin reductase 1)
- RBM39 (RNA binding motif protein 39)
- GBE1 (1,4-alpha-glucan branching enzyme 1)
- YAP1 (Yes1 associated transcriptional regulator)
- NPM1 (nucleophosmin 1)
- DERA (deoxyribose-phosphate aldolase)
- ANKRD28 (ankyrin repeat domain 28)
- NUP58 (nucleoporin 58)
- KIAA1328 (KIAA1328)
- CHD1 (chromodomain helicase DNA binding protein 1)
- PPP6R3 (protein phosphatase 6 regulatory subunit 3)
- HOOK2 (hook microtubule tethering protein 2)
- HIVEP2 (HIVEP zinc finger 2)
- CEP250 (centrosomal protein 250)
- HNRNPC (heterogeneous nuclear ribonucleoprotein C)
- DNER (delta/notch like EGF repeat containing)
- ANLN (anillin, actin binding protein)
- ZFAND3 (zinc finger AN1-type containing 3)
- TBC1D5 (TBC1 domain family member 5)
- TRIO (trio Rho guanine nucleotide exchange factor)
- G2E3 (G2/M-phase specific E3 ubiquitin protein ligase)
- CKAP2 (cytoskeleton associated protein 2)
- TOP2B (DNA topoisomerase II beta)
- CENPF (centromere protein F)
- LCORL (ligand dependent nuclear receptor corepressor like)
- SMC4 (structural maintenance of chromosomes 4)
- MIS18BP1 (MIS18 binding protein 1)
- MCTP1 (multiple C2 and transmembrane domain containing 1)
- ECT2 (epithelial cell transforming 2)
- GOLGA4 (golgin A4)
- TPX2 (TPX2 microtubule nucleation factor)
- DLG1 (discs large MAGUK scaffold protein 1)
- ATXN1 (ataxin 1)
- ATP13A3 (ATPase 13A3)
- PUM2 (pumilio RNA binding family member 2)
- HELZ (helicase with zinc finger)
- SGO2 (shugoshin 2)
- CRIM1 (cysteine rich transmembrane BMP regulator 1)
- ANKRD11 (ankyrin repeat domain 11)
- APOLD1 (apolipoprotein L domain containing 1)
- WAC (WW domain containing adaptor with coiled-coil)
- HNRNPA1 (heterogeneous nuclear ribonucleoprotein A1)
- AURKA (aurora kinase A)
- SPAG9 (sperm associated antigen 9)
- RAB10 (RAB10, member RAS oncogene family)
- BIRC3 (baculoviral IAP repeat containing 3)
- HMGB2 (high mobility group box 2)
- CLTC (clathrin heavy chain)
- YBX3 (Y-box binding protein 3)
- AP3B1 (adaptor related protein complex 3 subunit beta 1)
- SPTBN1 (spectrin beta, non-erythrocytic 1)
- TNKS (tankyrase)
- MMAB (metabolism of cobalamin associated B)
- YWHAE (tyrosine 3-monooxygenase/tryptophan 5-monooxygenase activation protein epsilon)
- PPFIBP1 (PPFIB scaffold protein 1)
- HNRNPA2B1 (heterogeneous nuclear ribonucleoprotein A2/B1)
- AKAP13 (A-kinase anchoring protein 13)
- ASXL1 (ASXL transcriptional regulator 1)
- NAP1L1 (nucleosome assembly protein 1 like 1)
- MAP2K1 (mitogen-activated protein kinase kinase 1)
- NUP153 (nucleoporin 153)
- RNF145 (ring finger protein 145)
- DEK (DEK proto-oncogene)
- MKLN1 (muskelin 1)
- FMNL2 (formin like 2)
- YWHAZ (tyrosine 3-monooxygenase/tryptophan 5-monooxygenase activation protein zeta)
- CENPE (centromere protein E)
- TTK (TTK protein kinase)
- STRN3 (striatin 3)
- CDK19 (cyclin dependent kinase 19)
- TMEM41B (transmembrane protein 41B)
- CANX (calnexin)
- RLF (RLF zinc finger)
- ABL1 (ABL proto-oncogene 1, non-receptor tyrosine kinase)
- SP3 (Sp3 transcription factor)
- STAT1 (signal transducer and activator of transcription 1)
- MYH9 (myosin heavy chain 9)
- NCAPD2 (non-SMC condensin I complex subunit D2)
- DYRK1A (dual specificity tyrosine phosphorylation regulated kinase 1A)
- TRA2A (transformer 2 alpha homolog)
- HNRNPH1 (heterogeneous nuclear ribonucleoprotein H1)
- MED13L (mediator complex subunit 13L)
- FXR1 (FMR1 autosomal homolog 1)
- OXSR1 (oxidative stress responsive kinase 1)
- RPRD1B (regulation of nuclear pre-mRNA domain containing 1B)
- KIF23 (kinesin family member 23)
- PRKDC (protein kinase, DNA-activated, catalytic subunit)
- PDS5B (PDS5 cohesin associated factor B)
- NCOR1 (nuclear receptor corepressor 1)
- SLC2A3 (solute carrier family 2 member 3)
- PAN3 (poly(A) specific ribonuclease subunit PAN3)
- SENP5 (SUMO specific peptidase 5)
- ETF1 (eukaryotic translation termination factor 1)
- HSP90AB1 (heat shock protein 90 alpha family class B member 1)
- OGA (O-GlcNAcase)

Decreased expression (100):
- GAPDH (glyceraldehyde-3-phosphate dehydrogenase)
- TMSB10 (thymosin beta 10)
- VIM (vimentin)
- TPT1 (tumor protein, translationally-controlled 1)
- LOC112694756 (uncharaterized LOC112694756)
- PKM (pyruvate kinase M1/2)
- LDHA (lactate dehydrogenase A)
- ANGPTL4 (angiopoietin like 4)
- POTEF (POTE ankyrin domain family member F)
- PTMA (prothymosin alpha)
- ZC3HAV1 (zinc finger CCCH-type containing, antiviral 1)
- RPL35A (ribosomal protein L35a)
- EIF2S2 (eukaryotic translation initiation factor 2 subunit beta)
- PRKCA (protein kinase C alpha)
- ZBTB20 (zinc finger and BTB domain containing 20)
- SLC25A37 (solute carrier family 25 member 37)
- MT2A (metallothionein 2A)
- RPL36 (ribosomal protein L36)
- PRSS23 (serine protease 23)
- ACTG1 (actin gamma 1)
- EIF1 (eukaryotic translation initiation factor 1)
- MTHFD1L (methylenetetrahydrofolate dehydrogenase (NADP+ dependent) 1 like)
- HLA-B (major histocompatibility complex, class I, B)
- RAI14 (retinoic acid induced 14)
- MACF1 (microtubule actin crosslinking factor 1)
- HMGA2 (high mobility group AT-hook 2)
- NDRG1 (N-myc downstream regulated 1)
- DST (dystonin)
- CALM1 (calmodulin 1)
- PLOD2 (procollagen-lysine,2-oxoglutarate 5-dioxygenase 2)
- SVIL (supervillin)
- N4BP2L2 (NEDD4 binding protein 2 like 2)
- TPI1 (triosephosphate isomerase 1)
- ENO2 (enolase 2)
- NALCN (sodium leak channel, non-selective)
- ENO1 (enolase 1)
- TIMP1 (TIMP metallopeptidase inhibitor 1)
- RPS14 (ribosomal protein S14)
- SERPINE2 (serpin family E member 2)
- AGAP1 (ArfGAP with GTPase domain, ankyrin repeat and PH domain 1)
- PODXL (podocalyxin like)
- ITGA3 (integrin subunit alpha 3)
- H3-3B (H3.3 histone B)
- RPLP1 (ribosomal protein lateral stalk subunit P1)
- UACA (uveal autoantigen with coiled-coil domains and ankyrin repeats)
- EGR1 (early growth response 1)
- RBM25 (RNA binding motif protein 25)
- VDAC1 (voltage dependent anion channel 1)
- FNDC3B (fibronectin type III domain containing 3B)
- RIGI (RNA sensor RIG-I)
- FTL (ferritin light chain)
- PNRC1 (proline rich nuclear receptor coactivator 1)
- RPL31 (ribosomal protein L31)
- UBE2E2 (ubiquitin conjugating enzyme E2 E2)
- S100A6 (S100 calcium binding protein A6)
- S100A9 (S100 calcium binding protein A9)
- WSB1 (WD repeat and SOCS box containing 1)
- RPS27A (ribosomal protein S27a)
- BRD4 (bromodomain containing 4)
- THSD4 (thrombospondin type 1 domain containing 4)
- ZSWIM6 (zinc finger SWIM-type containing 6)
- TUBB4B (tubulin beta 4B class IVb)
- DDX60 (DExD/H-box helicase 60)
- ZFP36L1 (ZFP36 like 1 zinc finger CCCH-type)
- NSRP1 (nuclear speckle splicing regulatory protein 1)
- RPL12 (ribosomal protein L12)
- RPL9 (ribosomal protein L9)
- SLCO4A1 (solute carrier organic anion transporter family member 4A1)
- PRR16 (proline rich 16)
- UGCG (UDP-glucose ceramide glucosyltransferase)
- ZFHX3 (zinc finger homeobox 3)
- PCED1B (PC-esterase domain containing 1B)
- RPS13 (ribosomal protein S13)
- HLA-C (major histocompatibility complex, class I, C)
- RPL37 (ribosomal protein L37)
- HLA-A (major histocompatibility complex, class I, A)
- LAMA5 (laminin subunit alpha 5)
- CD44 (CD44 molecule (IN blood group))
- AKAP12 (A-kinase anchoring protein 12)
- LGALS1 (galectin 1)
- PAG1 (phosphoprotein membrane anchor with glycosphingolipid microdomains 1)
- RPLP0 (ribosomal protein lateral stalk subunit P0)
- BMPR2 (bone morphogenetic protein receptor type 2)
- SLC38A2 (solute carrier family 38 member 2)
- PFN1 (profilin 1)
- RPS15 (ribosomal protein S15)
- GNPDA1 (glucosamine-6-phosphate deaminase 1)
- RPS21 (ribosomal protein S21)
- DPYD (dihydropyrimidine dehydrogenase)
- RPL23 (ribosomal protein L23)
- NCOR2 (nuclear receptor corepressor 2)
- YWHAB (tyrosine 3-monooxygenase/tryptophan 5-monooxygenase activation protein beta)
- IQCJ-SCHIP1 (IQCJ-SCHIP1 readthrough)
- IFIT2 (interferon induced protein with tetratricopeptide repeats 2)
- RPL35 (ribosomal protein L35)
- UBB (ubiquitin B)
- RPLP2 (ribosomal protein lateral stalk subunit P2)
- SKIL (SKI like proto-oncogene)
- RPS16 (ribosomal protein S16)
- SH3KBP1 (SH3 domain containing kinase binding protein 1)
